Organism: Rattus norvegicus
Source: Enrichr library DrugMatrix
Set type: genes differentially expressed in rat or human cells and tissues after a compound
Resource: https://ntp.niehs.nih.gov/drugmatrix/

Up-regulated or higher (253):
Abra, Acads, Acsl1, Acta1, Acta2, Actn2, Adamts1, Adamts9, Ak3, Akr1b1, Aldh6a1, Amfr, Anxa1, Anxa5, Arrdc2, Atf3, Atp5f1c, Atp5f1d, Atp5mc1, Atp5mc2, Atp5pb, Bag6, Baiap2, Bpnt1, Btg2,
Bzw1, C1h11orf58, Camta2, Canx, Cav1, Cavin1, Cavin3, Ccl2, Ccn2, Ccng1, Cd36, Cd48, Cd63, Cdc50a, Cdk19, Cebpd, Chd7, Chpt1, Chtopl1, Ciao2b, Cidea, Clic5, Clu, Col4a1, Col6a1,
Cox15, Cox5a, Cox8b, Cryab, Cs, Csrp1, Csrp3, Cstb, Cxcl1, Cycs, Cyp1a1, Cyp51, Dab2ip, Dclre1a, Dcn, Dcph1, Dlat, Dnaja2, Dot1l, Dstn, Dusp5, Egr1, Eif2s2, Emc3, Enc1,
Entrep1, Esam, F3, Fabp4, Fcho2, Fermt2, Fgl2, Fhl1, Fkbp1a, Fmc1, Fos, Fyttd1, Gadd45a, Gbe1, Gc, Gdi2, Gfpt2, Glod5, Gnai3, Gnb1, Gnpat, Got2, Grk5, Habp4, Hadh,
Hadhb, Hibadh, Higd1b, Higd2a, Hmox1, Hnrnpa1, Hnrnpf, Hnrnpk, Hspb6, Hspb7, Hspb8, Hypk, Id3, Idh3g, Ifngr1, Ifrd1, Igfbp3, Igfbp6, Isca1, Itgb1, Ivns1abp, Klc1, Klf9, Klhl41, Ldhb,
Lgals3, Lmcd1, Lmod2, LOC120101643, LOC120102456, Lypla1, Map2k1, Mgp, Mrfap1, Mrpl3, Mrpl53, Mrps31, Mtus1, Mustn1, Mybpc3, Myh9, Napa, Ndfip1, Ndrg4, Ndufa5, Ndufb8, Ndufs7, Nid2, Nit2, Nme1,
Nop10, Npm1, P2rx5, Palm2akap2, Pccb, Pdcd6, Pde4b, Pdk1, Pdk4, Pdlim3, Pecam1, Pecr, Penk, Pfkm, Pgm5, Phlda1, Plk2, Pln, Pmpca, Pnpla2, Pole4, Ppm1b, Ppp1cc, Ppp1r14a, Ppp2ca,
Ppp2cb, Ppp2r1b, Prdx1, Psma5, Psma6, Psmb3, Psmc1, Psmd2, Psme2, Psme3, Rab11a, Rab11b, Ramp2, Rapgef5, Rbm3, Resf1, Retreg1, Retsat, RGD1561181, Rhoa, Rnf10, Rock2, Rpl10, Rpl10a, Rpl12,
Rpl23, Rpl6, Rps19, Rps8, Rpsa, Rras2, RT1-DMb, Rtn1, S100a9, Samm50, Selenow, Septin2, Sertad1, Sesn1, Slc16a1, Slc2a4, Smyd2, Snrnp200, Sod2, Sparc, Sparcl1, Spry1, Srgn, Srsf11, Srsf5,
Srxn1, Stat3, Strn, Suclg1, Sult1a1, Tcp11l2, Timcc, Timm8a1, Timp4, Tmed2, Tmem252, Tmod1, Tnfrsf12a, Tnni3, Tpm1, Tpm4, Tpt1, Trib1, Tsc22d1, Ubxn6, Ugdh, Ugp2, Uhrf2, Uqcrc2, Uso1,
Usp28, Ybx1, Zfp36

Down-regulated or lower (347):
Abtb2, Acadl, Acadm, Acadvl, Acot13, Adora3, Adprhl1, Afg3l2, Agl, Agrn, Ahdc1, Akap4, Alas1, Alas2, Alkbh3, Alpk3, Ankmy2, Anp32e, Apbb2, Appbp2, Aqp7, Araf, Arhgap21, Arhgap44, Arid2,
Atp1b1, Atp5f1a, Atp5mc3, Atp5mf, Atp5po, Babam2, Banf1, Baz1b, Bmal1, Bri3, Bsg, Btbd1, Bzw2, C1qbp, C20h6orf136, Cand2, Casq1, Casq2, Cavin2, Cbx6, Ccdc141, Ccdc59, Ccnt2, Cd74, Cdc42,
Cdk11bl1, Cep85, Chchd3, Chd4, Cisd1, Cisd3, Cited4, Ckap5, Ckm, Cks1b, Clk4, Col6a3, Commd9, Cops4, Cops6, Cops9, Coq10a, Coq7, Cox6a2, Cox7b, Csde1, Ctbp1, Cxxc5, Dctn5, Ddi2,
Ddit4l, Dennd2b, Dennd5a, Depp1, Dhrs11, Dhrs7c, Dlc1, Dnaaf9, Dnpep, Doc2g, Dram2, Dsp, Dusp11, Dusp7, Dync1li2, Dynll1, Dyrk2, Echs1, Efnb3, Efr3a, Egln1, Ehd1, Eif2s1, Eif4a1, Eif5,
Emc10, Ephx2, Fam111a, Fblim1, Fem1b, Fgf9, Fhl2, G0s2, G3bp2, Gapvd1, Gask1b, Gclm, Gja1, Gpc1, Gpx3, Gsta2, Gstp1, Gypc, Hand1, Hdac7, Herpud1, Hhatl, Hip1, Hk1, Hltf,
Hmga2, Hmgn1, Hmgn3, Hnrnpm, Hrc, Hspa5, Hspa8, Htra3, Ibsp, Iftap, Igfbp5, Ing4, Inha, Inpp5a, Ip6k1, Irx4, Itga7, Itgb1bp2, Ivd, Jam2, Kansl3, Kcna2, Kcnk3, Kcnt1, Kgd4,
Klc4, Kmt2b, Kmt5a, Lage3, Lamp1, Lamtor1, Lamtor2, Laptm4b, Larp4b, Ldb3, Ldha, Lix1l, LOC100125365, LOC690109, Lrpprc, Luc7l2, Lzts2, Macrod1, Mag, Man1c1, Manf, Mapk6, Marchf6, Mat2b, Mavs,
Mbd3, Mdh1, Mdh2, Med25, Mfn2, Mgat4b, Micos10, Miga2, Mknk1, Mlip, Mmp15, Mrpl10, Mrpl16, Mrpl17, Mrpl28, Mrpl42, Mrps15, Mrps16, Mrps25, Mrps5, Mrps7, Msl2, Mtx2, Mxd4, Myadm,
Myadml2, Myh11, Myl3, Nap1l4, Ncln, Ncoa1, Ndufa10l1, Ndufa3, Ndufb11, Ndufb5, Ndufs2, Ndufv2, Nlgn2, Nme2, Nomo1, Nptxr, Nr0b2, Nrep, Nudt4, Obscn, Ola1, Otud4, Pabir1, Pacc1, Pan3,
Park7, Pcmtd2, Pde4dip, Pdk2, Pfdn1, Pgam1, Pgap2, Phb2, Phospho1, Phpt1, Pias1, Pkdcc, Pkig, Plcg1, Plpp7, Plxnb1, Pmvk, Pnrc1, Pnrc2, Poglut3, Popdc2, Ppp1r18, Ppp1r3c, Ppp1r9b, Prdx2,
Prph, Psmb7, Ptpn11, Pts, R3hcc1, Rab5if, Rbbp6, Rbbp7, Rbms2, Rbpms2, Rere, Rhot1, Rnpep, Rpl39, Rps11, Rps15, Rps17, Rrad, Rtl8a, S100a16, Sars1, Scn7a, Sdcbp, Sdhb, Selenop,
Serbp1, Serf2, Sert1, Sf3b2, Sh3bgr, Slc12a7, Slc25a3, Slc25a4, Slc38a2, Slc4a1ap, Sln, Smad5, Snx3, Snx33, Sod1, Sorbs1, Spink8, Sptbn1, Stk10, Stradb, Stt3b, Dst, Synj2, Tacr1, Tagln2,
Tarbp2, Tcea3, Tefm, Thada, Thap3, Tigar, Timm10, Timm13, Timm17a, Tjp1, Tle5, Tmcc2, Tmem147, Tmem256, Tmem38a, Tmem41a, Tmem50a, Tpm2, Tppp3, Trak1, Trim35, Trim72, Triobp, Tsc22d4, Ttn,
Ttyh3, Tubb4b, Tubb5, Txnip, Ube2z, Ubl3, Ucp2, Uqcc2, Uqcrh, Vdac2, Vdac3, Vegfa, Vim, Wls, Wsb2, Xirp1, Ywhah, Zeb1, Zfp142, Zfp219, Zfp36l1, Zup1

Set: Troxipide-1200 mg/kg in CMC-Rat-Heart-5d
